# CPC006 HCT116 6H-BRD-K56411643-10.0

Organism: Homo sapiens
Source: Enrichr library LINCS L1000 Chem Pert
Set type: genes differentially expressed after treatment with a drug or compound
Resource: https://clue.io/

Up-regulated or higher (102):
BUB1 TFDP1 CAPN10 PTPRF CD81 SLC25A16 ADH5 AGRN CDK17 COL16A1 FNDC4 C5 G6PC2 NPHP4 ING1 CEP68 NR0B2 MIA2 ADIPOR2 GPC1 CCNF INF2 INPP5D HLTF SYNGR3
ABR GDI2 KBTBD2 FZD9 CASKIN2 ALG8 NUDT7 ADRA1A EP300 PTK2B ARHGEF3 DBH KIF5C LOXL1 NR0B1 HSP90B1 CD40 BTN3A3 DTX3 AGO2 C2CD5 CHRD ATAD2 HFE ESR1
TM4SF1 JUN XYLB CEBPD PKP3 ZNF586 MFSD1 GLRX5 ADCY2 ACAA2 MTERF3 EDA MTNR1B BFSP2 DICER1 ASRGL1 CLU ERLIN1 CCR3 CDHR1 ERGIC3 CLN3 POLD4 CCT6A CRBN
HEBP1 TG AKAP8L NRTN GYPB CEP72 CLCNKB CASP1 ALDOB RASGRF1 UBQLN2 B9D2 ENSA ATP6V1E1 CCL25 NRSN2 CEP104 ANKRD12 MNAT1 COL11A1 KIRREL1 CCDC144A SMC1A C11ORF48 HLF
HTR5A DHX29

Down-regulated or lower (68):
GLUD2 ZNF83 EPAS1 DNPH1 DHX38 ACBD3 ASMT GAR1 FAM13A PLPP1 ATXN7L1 EFHD1 AREG ALDOA MTCL1 CDH17 PPP6R1 ZNF783 TM9SF1 ACSBG1 CLEC1B CLDN18 ADCK2 GTF2E2 AMDHD2
ZNHIT2 ANO10 ACRV1 TEAD3 PDS5B ADAMTS8 CCHCR1 TLE6 NABP2 ECEL1 DSP ALDH9A1 EIF1AX COX7A2 ZNF862 AIMP2 DPY19L2P2 NPM1 LINC01565 ALX3 CHL1 TP53BP1 H4C4 ZNF79 GALNT10
FEZ2 BCAR3 ATP9A CDK10 EFCAB11 COLGALT2 ATN1 FGA GABRR2 ZNF821 ATP2A3 FZD7 RFX5 KNOP1 ZNHIT6 LSR PTPRF NRG1
